Organism: Homo sapiens
Source: Harmonizome dataset LINCS L1000 CMAP Chemical Perturbation Consensus Signatures
Set type: small molecule perturbation
Association: gene-small molecule associations by differential expression of gene following small molecule perturbation
Measurement: gene expression by L1000 assay

Increased expression (219):
PIAS2, CDKAL1, GTPBP8, ATP5MF, RPP30, USP46, NDUFA3, RASSF8, LAGE3, PPIH, SLC2A8, STX8, EFCAB11, GLRX5, HBQ1, MPPE1, SNRPD2, SNCA, ELP5, TAGLN, SLC15A2, ZMYM6, SPAG11B, NPHS1, TRAPPC2L,
PDLIM1, STXBP2, NUDT1, OTULINL, RNASEH2B, MED27, BIRC5, LSM3, SPC25, NRAS, MTCH2, RWDD1, C12orf43, CISD1, BAG4, NDUFB1, TIPIN, CHEK2, ATRAID, PRKAA1, CDKN3, GLMN, ITGAE, SURF1, NDUFB7,
LYRM9, ASMT, GPN1, AKIRIN1, ATXN7L1, APOO, SNX6, RASL11B, LRRN3, AIF1, SPATS2, PPM1D, KPNA5, LIAS, DSN1, MIR124-1HG, EXOSC9, MYL9, POP4, ACTL7B, PPP2R3C, NSL1, HOXA1, ERCC8, DIMT1,
COQ3, CPB1, DNAJC15, FAM162A, AP3S1, CCL25, LSM2, PTGDS, AURKC, PARD6B, TUBD1, MTERF1, ARB2A, THYN1, ATP5F1A, AKAP4, AURKA, CCDC59, CRADD, TNP1, ATP5MC1, FNDC4, NME8, RIPK1, RAG1,
OIP5, TMEM242, PSMA6, TMEM209, DHRS7B, SGCB, PAK1IP1, COMMD9, SNRNP27, AIMP2, RAD51C, COX7A2L, UQCRFS1, IKZF4, TBC1D22B, CEP135, TRIM37, SLC25A14, METTL2B, GPX3, NEFH, NDRG3, PTTG3P, RPA3, VDAC3,
NCAPG, HDDC2, GPR32, ASIP, CYP20A1, CMC2, PALS1, NDUFS6, FKBP3, VRK1, COX5B, TXNL1, GCA, LDHC, ADI1, ATP5MJ, AP5S1, EMC8, NDUFS7, YY1, GLRX2, GINS2, CERK, PLN, RPL3L,
GCHFR, SNRNP25, COX7C, AGBL5, CCN5, CKS2, ENDOG, KCMF1, LRRC40, GPR135, DDHD2, KLF1, UBE2NL, BCL2A1, ATP5F1E, DCUN1D4, SNRNP40, MED18, CNN1, DBF4, GPR176, POLB, TAX1BP3, WFDC8, PPA2,
UBE2D4, ING3, CDKL2, YEATS4, PARPBP, RXYLT1, H2AC8, PRDX2, PPP1R2C, EMC3, ZNF124, GSTM5, TIMM50, IMPACT, BTNL3, SLC10A3, WTAP, SLC2A5, CPAP, HBD, DCLRE1B, POLR2G, PYGO1, PAQR3, BCAS3,
ATP5PO, PRM1, TUSC2, SGCA, FNDC8, MBNL3, COX6B1, ARMC8, GPATCH3, DRC8, PNO1, DIABLO, SOCS7, BAG5, NDUFB11, MSRB2, NPC2, MRPL52, COX16

Decreased expression (190):
GSTZ1, LRRFIP1, NFIC, TCF20, TNK2, RHBDF2, ERBB3, SFSWAP, YEATS2, AVL9, TXNRD1, DNMT1, CSPG4, AHNAK, SPRED2, TRIB3, CTSL, FKBP15, FRY, TAF1D, CABIN1, PXN, SLC38A1, ELOVL5, LAMA4,
BRD4, ZMYND8, IGF2R, CELSR1, EPHB3, ZNF146, ETV5, JAK1, NT5E, CBX5, PGRMC1, ZNF281, KATNIP, AZGP1, MICAL3, SLC39A2, PANX1, TMED10, FAT1, SEC62, SEL1L, ARAP1, SYPL1, SNX13, COL6A1,
NRXN3, BAZ2A, LONP1, METTL25B, CYP2D7, DOCK10, SERP1, CLK2, AHSA1, RNH1, RAI14, LMNA, PIK3R5, TAOK3, SP100, COL11A2, COL1A2, HSPH1, CD44, RUNX3, PCSK6, SON, SKAP1, HSPA9, EFS,
INPPL1, MC5R, MED12, CDK5RAP3, HOXB6, TMCC1, EIF6, FETUB, ARFGEF2, EIF4G1, COPB2, API5, ZNF395, SLCO1B3, MYO6, ABCA3, FSHR, MED1, PTPN13, CLUHP3, DHX9, SMG9, ABTB2, SIN3B, PILRB,
ZSWIM8, CRYBG1, ACAP2, MPZ, DUSP4, EPHB4, NETO2, NUMB, SLC27A6, MSN, ADCY7, GABBR1, ARID1A, PTPRF, SHMT2, CLCN7, SEMA4D, ST3GAL1, ARHGAP32, ITSN2, TSHB, PLXNB3, CD81, PHKA2, EIF4H,
CHST1, MMP15, FOXI1, GDF10, RHBDF1, GPLD1, LRP12, PLXNB2, COL1A1, SEC23IP, LRRC31, HSPA5, DYNC1H1, NCOR1, WDR46, PKD1P1, HTATSF1, AP3D1, FNDC3B, KRT81, CNTNAP1, HSP90B1, WBP2, ZNF507, ZNF654,
CAPN15, MEN1, ITGA5, TYK2, SEC63, CYP1A2, PDE1C, SLCO3A1, SMC3, ENGASE, AHCYL1, SH2B1, GAL3ST1, PRSS12, CD93, HNRNPA1, WHRN, NPR2, RBCK1, SEMA4A, IL23A, ATRN, ACADVL, MLEC, MAPK8IP3,
UBXN7, SHFL, LAMP3, APP, RGL2, CORO7, PAPSS2, EIF4A2, PRPF8, SMARCC2, C22orf46P, SYBU, MYOF, NIT1, RIC3

Set: BRD-K68733377
